Organism: Homo sapiens
Source: Enrichr library LINCS L1000 Chem Pert
Set type: genes differentially expressed after treatment with a drug or compound
Resource: https://clue.io/

Up-regulated or higher (113):
ACBD3 ADAMTS7 ADCYAP1 ALDH3A1 AP2S1 APOE ARHGAP28 ARHGEF3 ARTN ATP5F1D AURKA BMP7 BSPRY BTBD8 BTF3P11 C11orf71 CA4 CALU CAPG CAST CBX3 CCL25 CCR9 CDH3 CDK10
CEP76 CFH CGGBP1 CTF1 DICER1 DPM2 DTNB ECEL1 EED ENDOU FN1 FOXC2 GAPDH HDAC6 HNF4G HOXB8 HSP90B1 HSPH1 IGHM IGHMBP2 IL17RC INVS IPO7 ITGB3 ITM2B
ITPK1 KAT8 KCND3 KDM4A KERA KIF18B KLHL26 KRT4 LAMA1 LAMP2 LAP3 LHX1 MAP2K2 MAPRE3 MEIS3P1 MELK MPZL1 MT1G MTMR7 NBR1 NCR3 NPRL3 NPTN NPTX1 NR0B1
NR0B2 NR4A2 NREP NRXN3 NTRK2 PATJ PBX1 PMEPA1 PMM2 PPP1CA PRCP PTGES PTMA PUS7L RBFOX1 RNF19B RNF34 SLC19A4P SMC1A SOS2 SYTL2 TADA3 TAF4 TAPBPL TBC1D1
TCP10L TCP10L3 TIMM9 TJAP1 TRPM3 UBE2C UBQLN2 UGT8 UTP14A WASHC3 YIF1B ZNF586 ZXDB

Down-regulated or lower (146):
ABHD5, ADAM18, ADCY2, ADGRF5, AKAP13, AKR1C1, AKT1, ALPK3, AP3D1, APC, APC2, ARHGAP28, ASB1, ASMT, ATF4, ATF7IP, ATP6V1D, ATP8A1, AVPR1B, B9D2, BABAM2, BBIP1, BCLAF1, BIRC2, BIRC7,
BLCAP, BLNK, BLOC1S1, BTN3A1, BUB1, CA12, CACNB1, CADM4, CALM1, CALM3, CAPN1, CAPNS1, CARHSP1, CBLB, CCDC181, CCDC92, CD40, CD7, CD82, CD86, CDC14B, CDH2, CLEC7A, CLUL1, CMAHP,
CNOT8, COL11A1, COPE, CPNE3, CPNE6, CPS1, CPS1-IT1, CSGALNACT2, CSPG4, CTDP1, CTDSP1, CTTN, CYB5B, CYB5R2, CYB5R4, CYP1A1, CYP2A6, DAAM2, DAXX, DBR1, DCHS1, DCK, DDR1, DHX34, DIDO1,
DNPH1, DRAM1, DRAP1, DSCR4, EIF3M, EIF5A, ELK1, EMC9, EPS8L1, EPS8L2, ERBIN, ETS2, ETV6, EVA1B, FDFT1, FIP1L1, FLAD1, FOXJ1, FTSJ1, GAB2, GADD45B, GATD3, GFOD1, GGA1, GMNN,
GNAI3, GOLPH3, GPR18, GRK4, GRN, GTPBP4, HCG4, HESX1, HMGCS1, IDH3G, KNOP1, LMF2, MEF2C, MIR9-1HG, NGRN, NIBAN1, NKAPD1, NOP14-AS1, NOTCH1, NUP133, OXCT1, PHKG2, POP4, PPIG, PRKACA,
PSMD9, PSME1, PSMG1, PXN, RADX, RAI14, RFNG, RPN1, RPP38, RSRP1, SLC2A6, SMARCA4, SNX6, SSBP2, ST3GAL5, STK10, SUGCT, TMED10, TRIM2, WIPI1, XBP1

Set: CPC006 HA1E 24H-menadione-10.0
